Organism: Homo sapiens
Source: Enrichr library LINCS L1000 Chem Pert
Set type: genes differentially expressed after treatment with a drug or compound
Resource: https://clue.io/

Up-regulated or higher (104):
- EN1 (engrailed homeobox 1)
- APMAP (adipocyte plasma membrane associated protein)
- SMNDC1 (survival motor neuron domain containing 1)
- CARMIL1 (capping protein regulator and myosin 1 linker 1)
- CD164 (CD164 molecule)
- CD44 (CD44 molecule (IN blood group))
- HTR5A (5-hydroxytryptamine receptor 5A)
- KIF18B (kinesin family member 18B)
- PNLIPRP2 (pancreatic lipase related protein 2 (gene/pseudogene))
- XBP1 (X-box binding protein 1)
- MARF1 (meiosis regulator and mRNA stability factor 1)
- DNAH6 (dynein axonemal heavy chain 6)
- CFAP298 (cilia and flagella associated protein 298)
- PPP2R5D (protein phosphatase 2 regulatory subunit B'delta)
- XK (X-linked Kx blood group antigen, Kell and VPS13A binding protein)
- ITGB3 (integrin subunit beta 3)
- JUND (JunD proto-oncogene, AP-1 transcription factor subunit)
- ITGA5 (integrin subunit alpha 5)
- UTP14A (UTP14A small subunit processome component)
- ZWILCH (zwilch kinetochore protein)
- NR4A3 (nuclear receptor subfamily 4 group A member 3)
- DLEC1 (DLEC1 cilia and flagella associated protein)
- AURKA (aurora kinase A)
- RREB1 (ras responsive element binding protein 1)
- HDAC6 (histone deacetylase 6)
- ITM2B (integral membrane protein 2B)
- DPT (dermatopontin)
- CLCNKB (chloride voltage-gated channel Kb)
- NR2F6 (nuclear receptor subfamily 2 group F member 6)
- TM4SF1 (transmembrane 4 L six family member 1)
- TGFB2 (transforming growth factor beta 2)
- ERG28 (ergosterol biosynthesis 28 homolog)
- FUBP1 (far upstream element binding protein 1)
- SHTN1 (shootin 1)
- CNKSR1 (connector enhancer of kinase suppressor of Ras 1)
- ARHGAP11A (Rho GTPase activating protein 11A)
- IFNW1 (interferon omega 1)
- ATOSB (atos homolog B)
- GTF2E1 (general transcription factor IIE subunit 1)
- CD84 (CD84 molecule)
- IGF1R (insulin like growth factor 1 receptor)
- IGHM (immunoglobulin heavy constant mu)
- CACNA1I (calcium voltage-gated channel subunit alpha1 I)
- ZNF148 (zinc finger protein 148)
- IL16 (interleukin 16)
- RFC5 (replication factor C subunit 5)
- PRKCI (protein kinase C iota)
- UBE2C (ubiquitin conjugating enzyme E2 C)
- ITGA2B (integrin subunit alpha 2b)
- CCDC59 (coiled-coil domain containing 59)
- NPBWR2 (neuropeptides B and W receptor 2)
- ARHGAP33 (Rho GTPase activating protein 33)
- SLC26A1 (solute carrier family 26 member 1)
- IER3IP1 (immediate early response 3 interacting protein 1)
- ST3GAL6 (ST3 beta-galactoside alpha-2,3-sialyltransferase 6)
- PMP22 (peripheral myelin protein 22)
- ERG (ETS transcription factor ERG)
- GTF2E2 (general transcription factor IIE subunit 2)
- CNOT8 (CCR4-NOT transcription complex subunit 8)
- CTRB2 (chymotrypsinogen B2)
- ETF1 (eukaryotic translation termination factor 1)
- C11orf71 (chromosome 11 open reading frame 71)
- ITGA6 (integrin subunit alpha 6)
- PNP (purine nucleoside phosphorylase)
- RETSAT (retinol saturase)
- KLHL20 (kelch like family member 20)
- AFF1 (ALF transcription elongation factor 1)
- FAIM (Fas apoptotic inhibitory molecule)
- ATXN2L (ataxin 2 like)
- CACNB2 (calcium voltage-gated channel auxiliary subunit beta 2)
- KCNMA1 (potassium calcium-activated channel subfamily M alpha 1)
- ZNF512B (zinc finger protein 512B)
- LAMB4 (laminin subunit beta 4)
- CNOT3 (CCR4-NOT transcription complex subunit 3)
- BBIP1 (BBSome interacting protein 1)
- LAP3 (leucine aminopeptidase 3)
- NVL (nuclear VCP like)
- ABR (ABR activator of RhoGEF and GTPase)
- CCND2 (cyclin D2)
- GLP2R (glucagon like peptide 2 receptor)
- PRCP (prolylcarboxypeptidase)
- TGFBR2 (transforming growth factor beta receptor 2)
- CASP1 (caspase 1)
- ZNF329 (zinc finger protein 329)
- KRT4 (keratin 4)
- AGER (advanced glycosylation end-product specific receptor)
- IL22RA1 (interleukin 22 receptor subunit alpha 1)
- WSB1 (WD repeat and SOCS box containing 1)
- ADRA1A (adrenoceptor alpha 1A)
- TAF1A (TATA-box binding protein associated factor, RNA polymerase I subunit A)
- IL27RA (interleukin 27 receptor subunit alpha)
- FAM234B (family with sequence similarity 234 member B)
- OPRM1 (opioid receptor mu 1)
- MIS18A (MIS18 kinetochore protein A)
- ARHGAP35 (Rho GTPase activating protein 35)
- DOCK6 (dedicator of cytokinesis 6)
- ABCE1 (ATP binding cassette subfamily E member 1)
- GAPDH (glyceraldehyde-3-phosphate dehydrogenase)
- IFI44L (interferon induced protein 44 like)
- ATP6V0E1 (ATPase H+ transporting V0 subunit e1)
- TM9SF1 (transmembrane 9 superfamily member 1)
- OXA1L (OXA1L mitochondrial inner membrane insertase)
- TMT1A (thiol methyltransferase 1A)
- IL1R1 (interleukin 1 receptor type 1)

Down-regulated or lower (68):
ABCC6, ABCF1, ACTL7A, ALOX12, AMACR, AMDHD2, ANO1, ANO2, APOO, ARF4, ASPH, BABAM2, BAMBI, BHLHE40, BIN1, BTG3, CALCA, CASP3, CBFB, CBR3, CCT8L2, CDKN1C, CHI3L1, CHIC2, CHRNG,
COPS7A, CYP27B1, DMAC2L, DNAJA3, EED, EGFR, EIF4EBP1, FKBP4, FOXA2, FOXG1, GGTLC2, HEG1, HS3ST1, HSD17B11, HTR3B, IL4R, IQGAP1, ISOC1, JADE2, JMJD6, KAT6A, KIF14, KLHL21, MAP2K5, MVB12B,
NNT, NUP93, P4HTM, PHGDH, PLSCR3, RALA, RHOV, SGCB, SH3BP5, SKIC2, SMIM2, STAT5B, TMCO1, ZNF451, ZSCAN12, ZSCAN16, ZYX, ZZEF1

Gene list: CPC009 A375 6H-BRD-K79222491-10.0
